Set: BRD-K64642496_-666_NCIH2073_6.0_h_40.0_um
Species: Homo sapiens
Database: Harmonizome dataset LINCS L1000 CMAP Signatures of Differentially Expressed Genes for Small Molecules
Set type: small molecule perturbation
Association: gene-small molecule associations by differential expression of gene following small molecule perturbation
Measurement: gene expression by L1000 assay

Increased expression (81):
G0S2, YES1, STC2, CARS1, GADD45B, MYH11, IGFBP2, AZGP1, ASNS, TMEM158, FOLR1, MMP9, KRT23, SERPINA1, SHMT2, STK26, MFAP5, LRRC17, PLCB3, CD36, SLC2A3, AARS1, XBP1, PSAT1, AKAP12,
WT1, DDIT4, CDC42EP3, ARG2, PDGFC, MTHFD2, CCND2, CKB, TNNT1, GADD45A, IL2RG, PCP4, ZSCAN18, ARHGAP29, PEG3, SARS1, MAN1A1, CCDC86, BMP4, IFI6, ZBTB18, CLGN, MARS1, IDO1, TUSC3,
NXN, SAMSN1, PCK2, LARP6, PCK1, CLDN3, ARHGEF2, ASPH, MB, NFIL3, NIBAN1, FRY, HLA-DQA1, PHGDH, NUPR1, VEGFA, PLAAT4, CKLF, MICAL2, CD55, HBB, 1060P11.3, SLC7A11, XPOT, ASS1,
NT5E, SULF1, LRRC15, DDAH1, NUCB2, TRIB3

Decreased expression (64):
POLE2, WASHC4, CSRP1, FABP5, MARCKS, TUBB3, TRIM29, MCL1, TRIP6, UCHL1, VGLL4, RPL27A, TUBB2A, CDC42SE1, SERPINB4, ABHD2, JPT1, SFN, AKR1B10, NFKBIA, RHCG, CXCL12, PLK1, NEDD9, CXCL6,
UQCRH, KRT6B, PTPRC, CAV2, LAMP1, HMG20B, ALDH1A3, CA2, RPS11, CHI3L1, RPS27L, IGHM, LIG1, S100A10, BZW2, CXCL5, TM4SF1, C6orf62, CAST, IDI1, SPRR1A, MAPK13, RPL37A, SPRR1B, TGM2,
SNRPE, RPL38, PCDH9, CXADR, CDC42, EPHA3, LY6D, RHOB, SERPINB3, ID3, DSG3, EIF4B, HNRNPA0, PLIN3
